MCF7 THALIDOMIDE 10UM 24H
Homo sapiens, Enrichr library Sciplex Drug Perturbation Signatures 2025

Set type: genes differentially expressed after treatment with a drug or compound
Resource: https://jaspar.elixir.no/

Up-regulated or higher (497):
AAGAB, ABAT, ABCC5, ABHD12, ABHD2, ABL1, ABTB2, ACSS2, ADAMTS17, ADAMTS19, ADIPOR2, AGPAT3, AGR2, ALCAM, ANAPC16, ANK3, ANKRD11, ANKRD26, ANKRD46, ANKRD50, AP3D1, APP, ARB2A, ARFGEF2, ARHGAP26,
ARHGAP35, ARHGAP44, ARHGAP5, ARHGEF3, ARID3A, ARID5B, ARL6IP5, ATF7IP, ATL3, ATOSA, ATP11B, ATP13A2, ATP2B1, ATP5F1A, ATP9A, ATRN, ATRNL1, ATRX, ATXN1, BAZ2A, BCAS3, BCL10, BIRC6, BLTP1, BMPR2,
BRD3, BRD9, CADM1, CALCR, CCDC125, CCSER1, CCSER2, CCT7, CD151, CELF1, CELSR1, CEP192, CERS6, CHD3, CHD4, CHFR, CHTOP, CISD2, CKAP5, CLDN3, CNOT1, CNOT10, COG5, COG8, COL12A1,
COL4A5, CPA6, CRK, CSPP1, CST3, CTBP2, CTSD, CUEDC1, CYB561, CYTH1, DAAM1, DCDC2, DCP1A, DDX5, DENND1B, DEPTOR, DGKD, DHX36, DIP2C, DKK1, DLGAP3, DMXL2, DNAJB12, DNMBP, DPP8,
DTNB, DTWD1, EEIG1, EHMT1, EIF3A, EIF4G3, ELAPOR1, ELMOD3, ELOF1, EMC10, EMCN, EMP2, EMSY, ENPP1, ENSA, EP300, EP400, EPHA6, EPS15, ERBB3, ERCC6L2, ERP29, ESR1, ESYT2, EVL,
EXOC3, EYA3, FAM193A, FAR1, FBXO16, FBXW11, FGD4, FHIT, FITM2, FLNB, FMN1, FOCAD, FOXK2, FOXP1, FTL, FUT8, FXYD3, GAN, GAPVD1, GATAD2A, GDE1, GDI2, GFRA1, GINM1, GLCCI1,
GNAI2, GNAS, GNB1, GOLGA4, GPHN, GPR137, GPR137C, GREB1, GREB1L, GRINA, GRN, H2BC8, H3C4, HACD3, HERC1, HINT1, HIPK1, HLA-A, HMCN1, HS3ST3A1, HSP90AA1, HSPA4, IDE, IFI27, IFI6,
IGF1R, IGFBP5, IGSF1, ILF3, ILRUN, INTS2, INTS7, INVS, IQGAP1, ITGB5, ITSN1, ITSN2, JARID2, KAT6B, KCMF1, KCNJ3, KDELR1, KDM4C, KDM6A, KIAA0319L, KIF27, KLHDC10, KLHL36, KNL1, KPNA1,
KPNA3, KRIT1, KRT18, KTN1, LARP1, LARP7, LGALS3, LMAN2, LMBR1, LMNA, LNPK, LRBA, LRP10, LRP1B, LTBP1, LURAP1L, LYPD6, MACF1, MACO1, MAGI3, MAGT1, MALRD1, MAN1A2, MAP3K1, MAP4,
MAPK1, MAPK6, MAST4, MBD5, MDGA2, MEIS2, MESD, METRNL, MIA3, MIER1, MLEC, MLLT3, MMP16, MRPL20, MRPS31, MSI2, MSMB, MTG2, MYO9A, MYOF, NAALADL2, NAP1L1, NAP1L4, NCK1, NCKAP5,
NCOA2, NCOA3, NDC1, NHS, NINL, NMD3, NOS1AP, NPY1R, NR2F2, NRCAM, NRF1, NRG3, NTN1, NUMB, NXNL2, OSBPL9, OST4, PABPC1, PACS1, PALLD, PAN3, PAPOLG, PARD3, PARD6B, PARN,
PARP4, PAXBP1, PCBP3, PCF11, PCLO, PDE7A, PDIA3, PDS5B, PDXK, PHF14, PHKB, PHLPP1, PICALM, PIK3C2A, PIK3R1, PIP5K1A, PITPNC1, PLCB1, PLD3, PLEKHA5, PLIN4, PLOD3, PLXDC2, PNN, POC1B,
PPHLN1, PPP1R21, PPP6R3, PRDM6, PRKAR2A, PRKCA, PRKG1, PRLR, PRRC2C, PRXL2A, PSMA7, PSMB7, PTBP2, PTMS, PTPN12, PTPN14, PTPN21, PTPRF, PTPRG, PTPRK, PTS, R3HDM1, RABEP2, RAD51B, RALGAPA2,
RBM25, RBMX, RCL1, RERE, RET, RETREG3, REV1, RGS17, RGS6, RNF10, RNF167, RNFT2, ROBO1, ROCK1, RPAP2, RPAP3, RPL15, RPL23, RPL35A, RPL37A, RPL6, RPN1, RPN2, RPS20, RPS27,
RPS9, RPTOR, RTN3, S100PBP, SAE1, SCAF11, SCAF8, SCAPER, SCD, SCLT1, SEC14L1, SEC23IP, SEC24B, SEC63, SEMA3C, SEMA4B, SEPTIN7, SERP1, SETD5, SF3B1, SFSWAP, SFXN2, SH3GLB2, SHANK2, SHISA9,
SIPA1L1, SIPA1L3, SLC13A3, SLC19A2, SLC22A15, SLC24A3, SLC25A17, SLC25A24, SLC25A36, SLC25A39, SLC35E1, SLC37A1, SLC38A1, SLC39A1, SLC39A11, SLC39A6, SLC6A14, SLC7A2, SLC9A7, SMG6, SMG7, SMIM14, SNX29, SOS1, SOX4,
SPOPL, SPTLC2, SPTSSB, SSH2, SSR4, ST6GALNAC2, ST7L, ST8SIA4, STAG2, STC1, STRN, STRN3, SUCLG2, SUCO, SUGP2, SULF2, SUMF1, SUPT3H, SUSD6, SYDE2, SYNE2, SYNJ2BP, TBC1D5, TBCA, TBL1XR1,
TELO2, TET3, TEX14, THBS1, THOC2, THSD4, TJP3, TMBIM6, TMCC1, TMEM164, TMEM43, TMEM64, TMEM87B, TMLHE, TMTC2, TNRC6C, TOGARAM1, TOP2B, TOPBP1, TPD52, TRAPPC8, TRERF1, TRIM33, TRIM56, TRPC4AP,
TRPM7, TRPS1, TXNL4A, UBAP2, UBE2E1, UBE2H, UBE3A, UBE4B, UBR2, ULK1, USF3, USP15, USP22, USP32, USP42, VAV3, VGLL4, VKORC1L1, VPS13B, VPS13C, WASHC3, WDFY3, WDR70, WNK1, WWC1,
WWC2, WWP1, XBP1, XIAP, YTHDF1, ZBTB11, ZDHHC20, ZFHX3, ZFR, ZFYVE1, ZKSCAN1, ZNF106, ZNF254, ZNF277, ZNF592, ZNF609, ZNF652, ZNF778, ZNF786, ZNF91, ZPLD1, ZRANB3

Down-regulated or lower (498):
ABCC3, ABR, ACTG1, ACTN1, ACTN4, ACTR2, ADNP, ADRM1, AGO2, AHNAK, AKAP9, ALDH7A1, ANKS1A, ANKS1B, AP2M1, AP3B1, APBB2, APOLD1, APRT, AREG, ARID1B, ARPC2, ARPC3, ASAP1, ASAP2,
ASCC3, ASPM, ATAD2, ATP1B1, ATP2A2, ATP2A3, ATP5MC1, ATP6V0D1, ATXN7, AZIN1, BAG6, BBX, BCAS1, BCAS2, BCL2, BMP7, BRCA1, BRD4, BRIP1, BRWD1, BSG, BTN3A3, CACNG4, CALM1, CAMK2G,
CAPNS1, CAPZB, CASK, CASP8AP2, CCAR1, CCDC170, CCNI, CCNY, CD59, CDC37, CDC42BPB, CDK13, CDK17, CDK4, CDV3, CENPB, CENPF, CENPN, CEP350, CHCHD2, CHD7, CHD8, CIP2A, CLASP1, CLASP2,
CLTB, CLU, CNTRL, COBLL1, COPE, CPSF2, CPSF3, CRTC1, CRYBG1, CSE1L, CSTPP1, CTPS2, CUL3, CUX1, CYRIB, DARS1, DDX42, DENR, DHRS7B, DLC1, DLG1, DLGAP4, DNAJC1, DNAJC5, DNM2,
DOCK5, DPP7, DSCAM, DSG2, DSPP, DSTN, DTD1, DTNA, DYNC1LI2, DYNC2H1, ECHS1, EEF1D, EEF2, EGR1, EIF2AK2, EIF2S1, EIF4A1, ENO1, ENOSF1, EPC1, EPCAM, ERC1, ESCO1, ESRP1, ESYT1,
ETFA, EVPL, EXOC2, EXOC4, FANCI, FDPS, FGF12, FKBP3, FKBP4, FKBP5, FLNA, FLOT1, FOXO3, FRYL, FTH1, G3BP1, GALNT10, GAPDH, GFOD1, GIPC1, GLG1, GLI3, GPATCH8, GPD2, GPSM2,
GRB2, GRHL2, GSE1, GSPT1, GTPBP4, H3-3B, HDLBP, HECTD4, HID1, HLCS, HM13, HMGN1, HMOX2, HNRNPA2B1, HNRNPD, HNRNPF, HP1BP3, HS6ST3, HSPB1, HSPH1, IBTK, ICMT, IDI1, IFT140, INPP4B,
IQCK, IRF2BPL, ITGB1, ITGB4, JPT1, KARS1, KDM2B, KDM3A, KIAA1671, KIAA1958, KIF14, KLHL20, KMT2A, KPNA2, KPNB1, KRT8, KRT80, KYNU, LAMC1, LDLR, LIMS1, LOC112694756, LRRC1, LRRC58, MAP3K14,
MAP3K20, MAP4K4, MAP7, MAPK1IP1L, MAPKAP1, MARCHF6, MARCKS, MARK3, MAVS, MBNL1, MBOAT1, MBTPS1, MED13, MED13L, METAP2, MIS18BP1, MKI67, MKLN1, MRNIP, MRTO4, MTCL2, MTDH, MTHFD1L, MTSS1, MYB,
MYCBP2, MYH9, MYL6, MYO16, MYO1D, MYO9B, NCAPD2, NCOA1, NDUFA10, NDUFAF6, NFAT5, NFATC2IP, NHERF1, NME1, NPAS3, NPLOC4, NR6A1, NRP1, NSD1, NSMCE2, NT5C2, NT5C3A, NUCKS1, NUDC, NUFIP2,
NUMA1, NUP107, OLA1, P4HA1, P4HB, PANK2, PAPSS2, PAWR, PBX3, PCSK6, PDZRN3, PEAK1, PFDN4, PFN1, PGRMC1, PIEZO1, PKM, PKP4, PMEPA1, POLK, POTEF, PPM1G, PPP1CA, PPP1R12A, PPP3CA,
PPP4R1, PPRC1, PRDM2, PRRC2B, PSEN1, PSMC5, PSMC6, PSPC1, PTBP1, PTGES2, PTGES3, PTK2, QPCTL, RAB10, RAB11FIP3, RAB22A, RAB40C, RABL6, RAD21, RANBP17, RANBP9, RAP1B, RAPGEF5, RASA2, RBL2,
RBM10, RBM47, RBM8A, RDX, RECQL, REPS1, REV3L, RFWD3, RHOA, RHOBTB3, RHPN2, RMND1, RMND5B, RNASE1, RNF103-CHMP3, RNF130, RNF168, RNF24, ROCK2, RPL10A, RPL11, RPL12, RPL13A, RPL18, RPL23A,
RPL27, RPL28, RPL30, RPL31, RPL34, RPL35, RPL37, RPL38, RPL39, RPL8, RPLP0, RPLP1, RPLP2, RPS10, RPS11, RPS12, RPS14, RPS15, RPS19, RPS2, RPS21, RPS27A, RPS3, RPS6, RPS6KB1,
RSF1, RTCB, RUNX1, SACK1B, SAMD1, SAMD4B, SARS2, SBNO1, SCD5, SDK1, SEC13, SEC24D, SEC31A, SENP6, SEPTIN9, SETX, SF3B2, SF3B3, SHMT1, SIN3A, SKA3, SKP1, SLC20A2, SLC25A1, SLC25A26,
SLC35E3, SLC35F5, SLC7A5, SLF2, SMAD3, SMARCA2, SMC4, SMCHD1, SMG1, SMIM44, SMURF1, SMYD3, SOS2, SPINT2, SPIRE1, SPOP, SPPL2A, SPPL3, SPTBN1, SRPK2, SRRM2, ST3GAL1, STARD13, STRBP, STX4,
SUN1, SUZ12, SVIL, SYAP1, SYNJ2, SYTL2, TANC2, TAPBP, TBC1D16, TBCD, TBL1X, TENM3, TEX10, TFF1, TGFB2, THADA, THOC7, TLE1, TLK2, TM2D1, TMEM120B, TMEM131, TMEM160, TMEM184A, TMEM63A,
TMOD3, TMPRSS4, TMSB10, TNKS, TNRC6B, TOM1L1, TOP6BL, TP53, TPI1, TPM1, TPM3, TPM4, TPRN, TPT1, TRA2B, TRAP1, TRAPPC9, TRIM25, TRIM37, TSC22D1, TSEN2, TTC28, TUBB, TUBD1, TUBGCP5,
TUFM, TXN2, UBALD1, UBE2D2, UBE2E3, UBE2K, UBE2N, UBE2Z, UBL4A, UGGT1, UNK, USP14, USP7, VARS1, VDAC1, VDAC2, VMP1, VOPP1, VPS53, VPS54, VPS72, WASHC5, WDHD1, WDR43, WDR59,
WEE1, WWOX, XPO1, XRCC5, XRCC6, YAP1, YES1, YWHAE, YWHAZ, YY1, ZC3H13, ZDHHC12, ZDHHC7, ZFAND3, ZFP36L2, ZNF217, ZNF292, ZNF638, ZNF710, ZNF804B, ZNRF3, ZSWIM6, ZZZ3
